Organism: Homo sapiens
Source: Enrichr library RNAseq Automatic GEO Signatures Human
Set type: genes differentially expressed between conditions of a GEO RNA-seq study

Up-regulated or higher (250):
PRKD1, ADGRL4, MGST1, CBLB, TNFAIP3, VSTM4, GMNC, KCNMA1, FANK1, UBL3, CAPRIN2, HS3ST3B1, ZNF419, C6orf132, ENO2, TIPE3, ROCK1P1, MYH1, CNGA3, RAB31, USP32P2, FSIP2, HOXA3, AGT, STAT4,
RIC3, ID4, HTR7P1, NPR3, TPD52L1, GNB4, MAP1B, GTF2IP20, GBA1LP, DSCC1, PRSS53, CCNYL1, ULBP2, EIF5AL1, CDO1, DLX1, RTN4RL1, PLXNA4, SYTL3, BMP6, SNAI2, ZNF442, SYNE4, ID2, RECQL,
HOGA1, KCTD12, SCAND2P, TSPYL4, DSP, NRK, CERKL, GANC, INSIG2, SESN1, SIRPB1, IRF6, AGAP1, FLG, RAB39B, WSB1, TCF7L2, GPCPD1, POPDC3, FRAS1, SERTAD2, BAALC, MXRA7, TGFB3, CNTNAP2,
GAS7, IL21R, PTPRZ1, ADARB1, MSC, ZNF773, PTPRR, PODXL, SGCG, SEC16B, FGD6, OPCML, CXCL12, EEF1GP1, CDKN1A, BMS1P1, C22orf46P, GLYATL2, KCTD16, PGAP1, ADCY4, PI16, RGS20, TRAF1, SELENOW,
CTHRC1, COLGALT2, CCZ1B, TIAM1, STEAP3, CFHR1, FZD6, RNF112, VCAN, RBP4, SUCO, QPCT, C11orf96, CRYAB, HAPLN1, NEO1, LHX9, SMYD2, STOX2, COPZ2, SLC30A1, TNIP3, HRH1, ZBTB25, CYP27C1,
CADPS, CDH18, MEX3B, ZNF714, CCDC144BP, FRMD3, MGAM, ZMAT4, PCDHGA11, CPEB1, EBF2, DDIT3, RASSF9, PLXNA2, PITRM1, FGFRL1, NRCAM, MN1, AC004813.1, ATP10A, CFAP44, INTU, EPB41L2, HOXB4, FGF7,
ADAMTSL1, TMEM154, CCN2, SESN3, ABCA8, FGF14, SLC5A12, MCTP2, RP11-729L2.2, ZNF503, GPR4, FGL2, GPR85, CLCNKA, KIAA1549L, BHLHE41, DOK5, JCAD, SLC4A4, NRG1, MC4R, ANKRD6, NALF1, FAM106A, ADRA2C,
SAMTOR, TBXAS1, RPA2, LGR4, SCIN, RP11-212D19.4, PGM1, GSTT2, RAC2, SAMD9, FAM234B, NALCN, KCND2, NEK7, PLAGL1, VSNL1, MYH2, SERPINE1, CORO6, GALNT5, NCALD, CH507-42P11.8, SRGAP3, CA12, UST,
IQCN, F11R, B4GALT1, FAM156A, TENM3, GSTT2B, NAV1, HIPK2, MYO1E, TSPYL2, DGAT2, HSPB7, PCDHGA10, GPR17, ITGA4, DEPTOR, OPHN1, CH17-431G21.1, CHN2, ITGBL1, B3GALT2, ADD2, SEL1L3, BCAT1, TCAF1,
SLC39A10, ARHGAP31, RIOK3, KCNE4, SEMA3E, RASAL2, CYP11A1, FNDC5, EBF1, IFRD1, EPS8, ARL17A, SCUBE3, TSPAN10, IGF2BP3, ZDHHC11, SLC38A4, CD226, TRPC4, RAET1G, ABHD4, IL13RA2, CPNE7, RP11-226E21.4, ZFAND2A

Down-regulated or lower (250):
AC009060.2, AC009133.23, AC023908.1, AC090094.1, ADA2, ADAM22, ADAM33, ADIRF, AEBP1, AHRR, ALAD, ALX4, AMD1, ANPEP, ANXA11, AR, ARHGAP18, ARL4D, ARMC9, ARNT2, ARSD, ASS1, ATXN1, BIN3, BLVRA,
C10orf105, C1QTNF1, C1R, CADPS2, CAPN2, CCDC102B, CCL2, CDKN2C, CES1P1, CH17-472G23.2, COL18A1, COL21A1, COL6A1, COL7A1, COLEC12, CPNE2, CRYL1, CSPG4, CSPG4P13, CTAGE4, CTB-63M22.1, CTSH, DACH1, DAPK2, DENND2A,
DHRS4, DHRS4L2, DHX40P1, DKK3, DNAJA4, DNALI1, DNASE1L1, EBF4, EDNRB, EFHD1, EFNB3, EGFL6, EHD3, EMP2, ENG, EPDR1, EYA1, EYA2, EYA4, FAAH, FADS1, FAM20C, FGF10, FMO1, FMO3,
FSTL5, GALNT14, GAS1, GCK, GEM, GJA1, GKAP1, GLT8D2, GMPR, GPAA1P2, GPRC5B, GPRC5C, GRIA1, GRTP1, GYPC, HSPA12B, IL7, IPCEF1, ISM1, ISY1-RAB43, ITIH5, ITM2C, KANK2, KCNB2, KCNS3,
KLF8, LAMA5, LGALS3BP, LOC102724594, LOXL3, LRP1B, LYN, MAOA, MAOB, MARCHF9, MASP1, MBL1P, MFSD6, MICOS10-NBL1, MITF, MMD, MOB3C, MOCS1, MOV10L1, MPHOSPH6, MRGPRF, MTMR9LP, MTSS2, MTUS1, NAALAD2,
NBPF14, NETO2, NHSL2, NHSL3, NR2F1, NUDT10, OGFRL1, P2RY1, PARP8, PBX1, PCDHAC2, PCDHGA3, PDK4, PGA5, PGPEP1, PHC2, PHLDA1, PIK3CD, PIWIL2, PLAAT4, PLCG2, PLP2, PLPBP, PM20D2, PPFIA2,
PRKCA, PRTG, PRXL2B, PSME1, PTGR3, PTGS1, PTPN3, PTPRE, PTPRJ, PTPRN2, PURG, RAB11FIP1, RAB38, RASA4DP, RBPMS2, RCC1, RFFL, RGCC, RGS17, RGS3, RHPN1, RHPN2, RILPL2, RIPOR2, RIPOR3,
RNF150, RNF175, RNPEPL1, RP11-1280N14.3, RP11-231C18.3, RP11-248C1.3, RP11-281O15.7, RP11-488C13.1, RP3-509I19.1, RPH3AL, RPS16P9, RPS2P5, S1PR3, SALL2, SAMD5, SDK1, SEMA4D, SERINC5, SERTAD4, SH3BP2, SH3RF3, SHC2, SHF, SHROOM1, SHROOM2,
SLC16A2, SLC2A8, SLC43A1, SNCA, SOCS3, SPSB1, SRD5A2, STARD9, STEAP4, SUSD2, SUSD5, SYCE1, SYNGR2, SYNPO, SYNPO2, TBC1D3K, TBX3, TDRD9, TDRP, TEX29, TFEB, THBS2, THPO, TIPARP, TLE4,
TLR2, TMEM132B, TMEM158, TMEM176B, TMEM237, TMEM51, TMEM87B, TMEM98, TMX1, TMX4, TOM1L1, TRIM16, TRIM16L, TRIM21, TSHZ1, TSPAN5, TTC12, UCN2, USP44, VIT, VSIR, WNT9A, WSCD1, ZBED10P, ZNF608

Gene list: Defective Removal Ribonucleotides Autoimmunity GSE63755 2
Study: GSE63755
